Organism: Homo sapiens
Source: Enrichr library Table Mining of CRISPR Studies
Set type: hits from tables of published CRISPR screens

Genes (16):
BRIP1, FANCL, FANCA, PALB2, RFWD3, FANCC, FANCG, FANCI, ERCC4, RAD51C, SLX4, FANCD2, BRCA1, FANCM, BRCA2, FANCE

Gene list: Supplemental, PMC6002376 (Tablesupplemental)
Study: PMC6002376
